Organism: Mus musculus
Source: Enrichr library Gene Perturbations from GEO
Set type: genes differentially expressed after knockdown, knockout, mutation or overexpression of the named gene
Resource: http://www.ncbi.nlm.nih.gov/geo/

Up-regulated or higher (276):
Adamdec1, Agr2, AI747448, Aldoa, Ang4, Anxa4, Apoa4, Arl1, Atp5pf, AW112010, B230214O09Rik, BC094435, Bzw1, C1qbp, Cacybp, Calm2, Capza1, Capza2, Casp8, Cbr2, Cct2, Cct5, Cct6a, Cd177, Cd24a,
Cd38, Cd9, Ceacam1, Ceacam20, Chordc1, Clca1, CLCA4, Cldn2, Clic1, Cope, Coxfa4l3, Cps1, Creld2, Ctnnb1, Cxcl15, Cyba, Cyp2f2, Cystm1, Dad1, Dcn, Ddx3x, Defa-rs10, Dhx15, Dmbt1, Dnaja1,
Dynll1, Eef1a1, Eef1g, Egln3, Eif2s2, Eif4a2, Eif5, Eif5a, Elf3, Emg1, Eno1b, Erh, Fam162a, Ftl1, Ftl2-ps, Fxyd3, Galnt7, Gapdh, Gm10293, Gm10335, Gm10709, Gm11847, Gm12508, GM19420, GM20253,
Gm4076, Gm5643, Gm5805, Gm6788, Gm8225, Gmds, Golm1, Gpi1, Gpr15lg, Gpx2, Gsdmc2, Gsdmc4, Gstk1, Gsto1, Gsr, Gvin5, H2ac23, H3f3a, H3f5, Hba-a2, Hbb-b1, Hk2, Hmgb1, Hmgn2-ps1, Hnrnpf,
Hnrnpu, Hsp90aa1, Hsp90ab1, Hsp90b1, Hspa1b, Hspa5, Hspa8, Hspd1, Hspe1, Hsph1, Ifi47, Ifit1bl1, Igha, Igkv6-23, Igkv8-30, Iglc3, Inmt, Irf1, Itln1, Ivns1abp, Jchain, Kcne3, Klk1, Kpna2, Kxd1,
Ldha, Lgals2, Lgals4, Lgals9, LOC100044627, LOC100048552, LOC100503055, LOC630855, Ly6a, Lypd8, Lypd8l, Lyz2, Magoh, Manf, Mmp7, Morf4l1-ps1, Morf4l2, Mptx1, Muc13, Naca, Nars1, Nckap1, Neat1, Nme2, Npm1,
Ociad2, Olfm4, Pabpc1, Pcbp1, Pcna, Pgk1, Pigr, Pla2g2a, Pla2g4c, Plac8, Plet1, Pnliprp2, Pnp, Pnp2, Ppia, Prom1, Prss32, Cap1, Psma2, Psma4, Psma5, Psma7, Psmd14, Ptges3, Ptma,
RAB1, Rab25, Rack1, Ran, Ranbp1, Raph1, Rars1, Rbbp7, Rbm3, Reg3b, Reg3g, Reg4, Retnlb, Rnf186, Rpl10, Rpl10a, Rpl11, Rpl12, Rpl13, Rpl14, Rpl14-ps1, Rpl15, Rpl17-ps10, Rpl18, Rpl18a,
Rpl19, Rpl22l1, Rpl23, Rpl23a, Rpl26, Rpl27, Rpl27a, Rpl3, Rpl32, Rpl35a, Rpl36al, Rpl37a, Rpl37rt, Rpl4, Rpl5, Rpl6, Rpl7, Rpl7a, Rpl8, Rplp0, Rps11, Rps14, Rps15a, Rps16-ps2, Rps17,
Rps18-ps6, Rps19, Rps2, Rps23, Rps26, Rps3, Rps3a1, Rps4x, Rps5, Rps6-ps4, Rps7, S100a11, S100a6, Saa1, Scd2, Scgb1a1, Scgb3a2, Sec61g, Serp1, Sftpa1, Sftpc, Sftpd, Slc35b1, Slc40a1, Slc6a14,
Smpdl3a, Snrpd2, Snrpg, Spcs2, Spink4, Srp54a, Ssr2, Ssr4, Sumo2, Tcp1, Tfrc, Tgtp1, Tifa, Tm4sf20, Tm9sf2, Tmsb10, Tmsb4x, Tpi1, Tpm4, Tspan1, Tubb5, Txn1, Txndc5, Ubb-ps, Vip,
Xbp1

Down-regulated or lower (324):
Arg2, Aldh1b1, Cldn7, Akr1c19, Ctdsp1, Gucy2c, Ggt1, Adipoq, Calr, Ezr, Apoc3, Cnn1, Cgref1, Cmbl, Gsdme, Slc10a2, Gltp, Akr1b7, Spink1, Cfd, Vnn1, Ubc, Adtrp, Guca2a, Naip5,
Kdelr1, Tmem98, Fabp4, Myo15b, Khk, Sema4g, Defa29, Acsl5, Sparcl1, Fbxo25, Ada, Ckmt1, Bex1, Plcb3, Mrfap1, Ace2, Cdipt, Epn1, Nudt4, Slc46a3, Iglv1, Sgk1, Tmbim6, Abcg2, Muc2,
Clec2h, Gpt, Rfk, Plbd1, Acaa1a, Dio1, Nucb1, Pdzk1, Myl9, Mpp1, Grina, Slc25a15, Hadh, Dynll2, Itm2b, Scd1, Krt20, Tff3, Slc7a7, Apoa1, Slc39a4, Ndufb7, Siral2, Cd74, Rps27rt,
Prxl2b, Pdlim2, Mgst3, Cdhr5, Lamp1, Fkbp8, Sowahb, Pfn1, Prpsap1, Pls1, Rdh9, Aoc1, Cdx2, Sct, Xpnpep2, Anxa13, Aspa, Cdh17, Mall, Abcb1a, Tm6sf2, Tagln, Epcam, Capzb, Actn4,
Clrn3, Hsd17b11, Npc1l1, Txndc17, Suox, Cyp4f14, Cyp2d26, Slc6a8, Naaladl1, Qdpr, 1810065E05Rik, Gipc2, Qng1, Cox4i1, H2bc4, Eps8l3, Idh1, Slc25a10, Dbp, Lyz1, Cdkn1a, Ctss, Ces2c, Eif1, Septin5,
Ccng2, Rps29, Gpx4, Atp1b1, Enpep, Gm12481, Prap1, Tspan3, Actb, Calml4, Ap2m1, Pmp22, Ifi27l2b, Flna, Acta2, Neu1, Spint2, Ccl25, Slc39a5, Mt1, Dgat1, Slc51b, Atp1a1, Capn1, Spint1,
Ca3, Zg16, AY761184, Slc6a19, Slc51a, Sult2b1, Susd2, Mapk3, Actg2, Selenow, Gstp1, Edf1, Papss1, Ndufa1, Dpep1, Alpi, Krt8, Defa22, H2-T23, Anpep, Lap3, Atp5mf, 2010106E10Rik, Mgam, Slc34a2,
Smim22, Abhd12, Reep6, Cds1, Gnb2, Upp1, Smdt1, Aco2, Slc27a4, Ndufa2, Rplp2, Sectm1b, Slc3a1, Coro2a, Cox6a1, Sst, Coxfa4, Stap2, Mttp, Tle5, Akr1a1, Cyp4v3, Noct, Slc13a2, Cd82,
Ces1f, Cdkn2b, Slc25a3, Tmigd1, Slc52a3, Tpm2, Crip1, Ush1c, Tm4sf5, Fabp2, Ech1, Myo7b, Dpp4, Tgfbi, Pgrmc1, Gna11, Atp5f1d, Treh, Sat1, Cfl1, Gal3st2, Slc26a2, Pacsin2, Maob, Cideb,
Glud1, Arhgdia, Lad1, Mep1a, Serpina1b, Cdhr2, Ckb, Slc1a1, Scin, Slc13a1, Degs2, Rab5c, Aldh1a7, Xpnpep1, Ces2a, Aldh9a1, Itpk1, Ces2e, Calm1, Slc6a20a, Slc7a9, Dgka, Reg3a, Mlf2, Snx17,
MARC2, Eppk1, Gm5526, Slc25a4, Fau, Maoa, Cndp2, Me2, Mylk, Exoc3l4, Nherf1, Sap30l, Myh14, Map1lc3a, Prss30, Cubn, Psap, Cisd3, Serpina1a, Ogdh, Amn, Myo1a, LOC433053, Slc26a6, Fabp6,
Tmt1b, Mpnd, Fam98c, Uqcrb, Abcd3, Slc30a1, Tapbp, Atp5mc3, Hint1, Lrp10, Gm8615, Phgr1, Cyp3a25, Slc5a1, Slc43a2, Dhrs11, Cyp3a13, Mogat2, Vil1, Mep1b, B2m, 2900026A02Rik, Abcg5, Bkgd, Ap2s1,
Tkt, Guca2b, Ywhae, Arf6, Pepd, Klf4, Fcgbp, Slc3a2, Mt2, Cyp4f16, Hexb, Aldh1a1, Tcn2, Dhcr24, Cs, Efhd2, Selenop, Rpl13a, Plec, Glrx, Nts, 2200002D01Rik, Aldob, Defa24

Set: Cftr KO mouse GSE5715 sample 978
Study: GSE5715
